# En2 (DataSet_11_036)

Organism: Mus musculus
Source: KnockTF
Method: differential expression after knockdown or knockout of a transcription factor or cofactor; direction is not given

Most changed genes, in the source's order (500):
Klk1b24, Ccl21a, Egfbp2, Klk1b3, Or2o1, Serpina1d, H2-T13, Rit2, Slc6a3, Krt28, Slc7a8, Cap1, Fn3krp, Ocel1, Sln, Rec8, Pisd-ps3, Gm5148, Tbc1d22a, Klk1b27, Bfsp2, Rrp7a, Abhd1, Iqcg, Ppp1r11,
Mospd3, Uqcc6, Gm3893, Snhg3, Zfp874a, Cdc20, Hjurp, Timm9, Pop4, Tekt2, Nfkbie, Comp, Oas1a, Slc7a14, Klk1b8, Slc25a47, Pdpr, Tmem44, Amelx, Ccnb1ip1, Nrp2, Serpina3n, Mybpc3, Dap, Slpi,
Pglyrp1, Mbnl1, C2, Tgds, Adi1, Pam, Timp3, Usp53, Zfp68, Cd59a, Cdc42ep1, Rpgrip1, Eif2ak2, Cartpt, Cnpy3, Rabl2, Unc13d, Zfp296, Azgp1, Syt6, Traf1, Kif12, E130304I02Rik, Dnajb8, Sik1,
Abcb10, Itgb7, Sp1, Gin1, Apoc1, Zfp69, Cybrd1, Creb3l3, Igf2, Rad1, Atp10d, Tpmt, Ppp1r35, Cpb2, Ccnd1, Tomm22, Usf1, Or10ad1c, Arc, Mblac1, Tuba8, Bpnt1, Acad9, Sacm1l, Pxdn,
Duox2, 2900052N01Rik, Tfap2e, Ogdhl, Rrad, Tmem25, Pgbd5, Kcnj14, Adamts10, Zfpm2, Tnfrsf11b, Trhr, Cthrc1, Gdf10, Sertad3, Atp13a4, Cyp39a1, Hsd3b1, Haus8, E2f2, Tnc, Zfp420, Lmo7, Evx2, 1700018B24Rik,
Vmn2r29, Pigx, Morn2, Nlrp2, Plxdc1, Sgk1, Cep164, Srrm1, Slc22a7, Tmem181a, 4930447C04Rik, Pou6f1, Ube2m, Ttr, Cdh18, Epm2a, Opn4, H2-Aa, Psapl1, Ei24, Stap2, Zfp236, Dusp7, Stk25, Cdkn1a,
Mpv17l2, 4933421I07Rik, Pisd, Col2a1, Slc40a1, Dbt, Amy2a5, Gjd2os, Actl6b, Casq2, Tm6sf2, Rbp4, Fam163a, Cyp3a13, Cul9, Pdk4, Gm2897, Tmem72, Tspan18, Cd1d1, H2-Eb1, Gjc3, Dusp9, Otx2, Pkmyt1,
Padi2, Klk1b4, Zfp617, H2-Q10, Brf1, Sympk, Omd, H2-Q5, Bbc3, Trim68, Prkab1, Il17re, Pacrg, Dynlt1b, Or2b4, Epha2, Gm13629, Lpin1, H2-Q7, Cmtm7, Dlk1, Bub1, Slc39a4, Isoc2a, Trim16,
Neu2, Qpctl, Gpr153, Tubb2b, Kifc1, Rnf125, Pgpep1, Aspg, Gm3002, 9530091C08Rik, Gm5458, Pcsk7, Bmp5, Ada, Xcr1, Nfatc2, Gm5797, Arln, Sult6b1, Cacng5, Uggt2, Htr5b, Rex2, Rfc4, Kit,
Ring1, Wscd2, Grb7, Rpl10a, Slco4a1, 9230112J17Rik, Htr2c, Crybg3, AF067063, St14, Camk2n1, Anxa8, Cdk5r2, Sema6c, Ca9, Lmod3, Cox7c, Psg16, Guca1b, Slc5a7, Gm3696, Cldn5, Or4d2b, Cnfn, 4933404O12Rik,
Lrrn1, Hs6st3, Ppox, Sp7, Napa, Slitrk4, Cox6a2, Ifrd2, Defa3, Oca2, Tmem40, Rsph9, 4632427E13Rik, Itpka, Calr3, Hmcn1, Gchfr, Pgcka1, Zbtb44, Metrn, Tusc1, Aqp1, Il12rb1, Col4a4, Il10ra,
Susd3, Cfb, Myl1, Tcap, Cd74, Exosc9, Gmppa, Elf4, Cdhr1, Lhx2, Phactr3, Slc7a11, Bcl2l12, Igfbp1, Ly6g6e, Kcns3, Enox2, Nr4a2, Nomo1, Foxo6, Fkbp11, Rif1, Zfp932, P2rx7, Nnat,
Acvrl1, Zfp574, Kif6, H2-Q2, Tyms, Pebp1, Phxr4, Clec3b, Rpp25, Ddx23, Fgl2, Sema3e, Pilra, Hkdc1, Sh3bp1, Tmsb15l, Sema3d, Bhlha9, Clcn7, Lmcd1, Mybbp1a, Hoxc4, Slc15a2, Stk17b, Gm10406,
Rmrp, Slco2a1, Fam107a, Rasl12, Slc25a13, Procr, Dguok, Sebox, Serpina3g, Slc25a29, Tlr2, Cyp4f13, Ift46, Mapk13, Tmem163, Irf6, E2f6, Pcdh8, Ripk4, Galr3, Slc11a2, Masp2, Itgb5, Cdh15, Dynll1,
Rpl11, Ccdc141, Amd2, Galk2, Pmaip1, Mmp17, Tssk5, Epha3, Mmrn2, Pex6, Polr3e, Nr1h3, Peg3, Zfp820, Nfyc, Ptar1, Emilin3, Fkbp5, Zfp1005, Vwce, Ifi203, Prr15, Grn, Homer3, Hspb3,
H2-D1, Robo4, Slc2a5, Kcng4, Ehd2, Zfp280d, Mink1, Myl12a, Gtf2h4, Smagp, Trappc4, Pnrc2, Adamts9, Zfp946, Tmem229b, Slc16a6, Col11a1, Zfp93, A630089N07Rik, Ap4m1, C1qb, Lpl, Rbp7, Slc22a12, Plekhj1,
Eml1, Dcst1, Akr1c14, 4933407L21Rik, Foxf2, Calml4, Nell2, Casp6, Ceacam1, Bpifa5, Cbr1, Gm5577, Pcp2, Padi1, Lta, Stk39, Zfp677, Grin2a, Tacr1, Cbr3, Prss12, Gemin8, Sh3tc1, Acat2, Lcat,
Drc12, Ankrd9, Prkar1a, Txnl4a, C3, Mcm10, Hemk1, Zfhx4, Clec2l, Ddx4, Sorcs1, Myo1g, Ly96, Ptprr, Cldn14, Foxq1, Hibadh, Erbb4, Ppp1r14c, Sla, Fam89a, Tmem97, Tcea3, Bspry, Shoc2,
Notch4, Btbd17, Cabp7, Scyl2, Opn5, C1qc, Sox15, Tspan4, Rev3l, H2-Q1, Ppwd1, Arx, Rbks, Ogn, Mrpl47, Ubqln2, Gpr160, Il16, Il4ra, Asah2, Card10, Bcl11b, Zranb2, Sp6, Frmd3,
Ly86, Hk2, Fmod, Shroom1, Stab1, Bcl9l, Dusp23, Clic1, Zmym2, Il3ra, Lrrtm3, Chst9, Tbx1, Slc2a10, Frg1, Gtsf1l, Trpc3, Gm4724, Adamts4, Cnga2, Nexn, Orai3, Khsrp, Pipox, Galnt7
